Gene list: MGS348 Human adult insulin resistant TZD PPAR gamma ligand treated 3mo v healthy GSE13070
Species: Homo sapiens
Database: Enrichr library SysMyo Muscle Gene Sets
Study: GSE13070
Set type: genes differentially expressed in disease samples or models against controls
Resource: http://sys-myo.rhcloud.com/

Down-regulated or lower (248):
OIP5-AS1, COX7A2, MPP1, SLC12A2-DT, NDUFS4, CHP1, GLYATL1, COX5A, GLTP, RBM3, CARD19, TLCD3B, ZDHHC4, LINC00317, GPCPD1, FAM174A, LSM8, RP11-410L14.2, RPL27AP, CRYGB, MCUR1, MRPL43, STXBP6, AKAP19, DNA2,
ZBED11, FLT1, ENDOG, RILP, SREBF2, AP1S2, ESRRA, THAP4, NDUFV3, GRHPR, DANCR, HNRNPCL1, PGP, COX20, MRPS12, ALKBH7, PCBP4, DPH2, HCCS, SCN7A, IDH3B, ATP5PB, NALCN-AS1, BBC3, ALAS1,
SLC25A3, MFF, MYF5, NEURL2, COX7C, BDH1, TRIM41, TOMM40L, CYCS, BECN1, ATG4D, RALY, DNAJC21, NDUFC1, TMEM60, TPMT, MRPL41, OXA1L, BAG1, BRSK1, FAM162A, TP53INP2, SLC25A12, ATP1A3, RP11-321E2.4,
TIMM23, MRPS33, CEP70, PPP6C, R3HCC1, TMEM126A, PWWP2B, NDUFA8, C6orf136, NOP16, PYM1, HACL2, MRGBP, C15orf61, FNDC8, CIBAR1, DESI1, TRMT6, PKN1, TAMALIN, CCNB1IP1, MPC1, CYC1, TMEM120A, PNPLA4,
SBSN, DAAM2, COX10, GNG7, SUCLG1, PCYT2, MIEN1, VEGFB, B4GALT2, CISD3, UPK3A, ATP5MC1, MYPOP, SNHG16, TMUB1, TMUB2, BEND7, RWDD1, COQ3, RP11-20J15.3, KGD4, CTD-2336O2.1, NT5M, SNRNP25, ICAM3,
CHCHD7, CMC2, TAFAZZIN, LYPLA1, CHCHD4, NDUFB10, TP53TG1, GREP1, QARS, ATP5MC2P1, HBEGF, NTMT1, SNAP29, CAMTA2, FIBCD1, UROS, NABP2, APLNR, CMC1, NDUFB9, WSB2, NDUFB1, TMC3-AS1, NDUFA12, TMEM184C,
BOLA3, SRM, MIEF2, RP11-793H13.11, ZCRB1, OR7E47P, CIAO2A, RASGRP2, SLC35B1, DUSP13B, EMCN, HINT2, CDK16, TCIM, HMGA1P4, COP1, POLR2I, ECSIT, COX7A2P2, SLC25A10, RFTN1, RAD51C, LINC01023, IFT22, SLC18B1,
MRPL36, GCHFR, PRADC1, PDSS1, THAP3, NT5DC3, TACO1, PLGRKT, CCNJL, APOO, TIMM8A, CYB5R4, NTAQ1, DAPL1, ALOX12B, DHRS11, UPP1, TUBA3C, COMTD1, SCGB1D2, MTIF2, PTRHD1, LDB1, NIPSNAP2, GGCT,
DNAJC4, SNX24, PHB2, PAQR4, MTX2, MRPS18B, GSTK1, FOXO4, HDDC3, SNN, NEDD1, RP9P, EIF3K, NNT-AS1, TRPM5, TMEM131L, SFMBT1, MSL3, CDKN2C, EMC7, RAB3A, CISD1, SFXN4, FAF1, LSM10,
SMAP1, MTHFD1, ERCC1, EMC6, NDUFAF6, PIGH, PARVB, VAT1L, SNX8, RGL2, RNF126, MGST2, MRPS15, H4C5, GFER, OXSM, IMMP1L, MRPL15, COX6B1, CDKN2D, RAD1, DMAC1, RP11-672L10.6
